Organism: Homo sapiens
Source: Harmonizome dataset LINCS L1000 CMAP CRISPR Knockout Consensus Signatures
Set type: gene perturbation
Association: gene-gene associations by differential expression of gene A following perturbation of gene B
Measurement: gene expression by L1000 assay

Increased expression (249):
CHAC1, PERP, CRISP3, AKR1C2, PDZK1IP1, NIBAN1, TFPI2, LCN2, AHNAK2, NEAT1, RND3, AKR1C1, HSPA1A, IPO13, FN1, PYCARD, CRYAB, MX1, PLK2, TACSTD2, JAG1, BMP4, GPNMB, CXCL8, GADD45A,
S100A8, GPX3, PLAAT3, CALML3, CTSD, SERPINB2, RTN2, QPCT, S100A9, AKR1B1, SPON2, PPL, ASS1, TCN1, KRT23, NFATC3, C3, MCM2, PKD1P1, STK38, AKR1B10, AZGP1, TM4SF1, RPS4Y1, MBL2,
GULP1, ASNS, ZIC1, HMOX1, ACSL1, CST6, DDIT3, HLA-DQA1, KRT19, TGFBI, DCT, IFI27, APOD, ARMCX1, S100A11, TUFT1, CDH1, PIEZO1, MMP7, SNAI2, SLPI, UBE2L6, PRUNE2, KRT7, IGLL1,
ADM, FABP5, RNF128, S100P, AMOTL2, KLK11, COG7, HK2, CXCL5, TRIM29, ALOX5, FST, MLPH, NVL, CLGN, KRT17, CHGB, NPIPB3, SKIC2, HBD, KRT15, NAMPT, TIPARP, TUBA4A, EFHD2,
FGFR1, WARS1, EPB41L3, MET, LYPD3, CLTB, NPIPA1, JCHAIN, JUP, AKAP9, KDM5D, SNX7, KRT6A, SCPEP1, DSP, PILRB, GBA1LP, IL1RN, RPL10, MICAL1, PSCA, NOTCH2NLA, DUSP5, INA, IFRD1,
ISG15, KRT16, HSD17B2, PXN, CEACAM6, CXCL1, PARP12, GCNT3, DNAJB2, IFI44L, PSMB9, KCNS3, PTK2B, CCDC86, HSPA6, CAPN3, SPINK1, SNAP25, FNDC3B, PHLDA2, TES, GALNT3, PPP1R15A, WNT5B, HOMER3,
GREM1, AHNAK, STC2, CTSA, GSE1, VAMP1, DEFA4, CTSE, INPP4B, STAM, KRT14, TSPAN15, CHGA, ABCA8, VEGFA, CITED2, MIA, SLC38A1, TIMM22, PEG10, EPHA2, H2BC5, STK26, FKBP11, CRCT1,
INAVA, DCLK1, SLC38A2, TGFBR3, MITF, F3, KAZN, AMDHD2, PLIN2, MIR22HG, SLC6A14, KLC1, SGK1, G0S2, STAT1, KANK1, SCAF4, BEX4, ZDHHC11, IGF2R, ADO, MVP, FXYD3, MAPK8IP3, CCNG2,
TGFA, PDZRN3, RRS1, PRSS3, SLC2A1, FIS1, EPHB6, SV2B, FBXW12, IER5, TAP1, MB, HACD1, ANXA10, ZNF160, CEBPB, QSOX1, GALNT14, NSUN5P1, TPSAB1, RRAGA, CKAP4, ATP8B1, ZCCHC8, ACTG2,
HTRA1, CTSL, FAM110B, DKFZP586I1420, ZFAND5, GAS6, MSMB, MYBL1, KRT6B, PKP1, LAD1, FHOD3, CD9, SLC2A6, GTPBP2, RTN4, NOTCH1, NPEPL1, RRAGD, LUM, RHOBTB3, MTCL1, GALC, TUBB2A

Decreased expression (250):
ALCAM, ALDH7A1, SPRED2, RBM3, SELENOP, CYBRD1, AK4, CD200, ADCY3, DCXR, SPARC, DIRAS3, NUDT21, LMNB1, B3GNT1, PLPBP, PDE4B, ID4, F2R, SLC16A1, PRMT1, TMEM106B, FKBP5, IGFBP2, AREG,
C7, PBX1, OLFM1, NAT1, ASH2L, RPA3, COL3A1, RMND1, IFT52, TGFBR2, PRPF4, SET, SLC22A4, AKAP7, OSMR, EIF4G1, MSX1, AHCY, CCL14, HEPH, ESD, FKBP10, TMSB15A, TGIF2, HAT1,
RPS6KA2, MLF1, TAF9B, GEMIN2, PTDSS1, FABP1, IMPDH2, PDZD2, NFIB, EFEMP1, STAT3, KIF14, CHSY1, CHEK2, DDHD2, DCPH1, SPC25, CCNA2, SCAMP1, YIPF5, DHRS3, GFUS, GPM6A, ARID4A, ACOX2,
COL10A1, GPR183, SMARCD2, C8orf33, S1PR1, HSDL2, MAP2K6, EIF2S3, EEF1D, SGPP1, LAGE3, FGFR3, DAXX, RARRES1, DIO2, DLST, ERGIC3, EIF4EBP1, FBN1, HIPK3, LMO2, POGLUT2, PRPS2, NUCKS1, RNF14,
ALDOC, ACAT2, SDC2, CD93, CDH2, SRC, LCP1, MOCS2, DCHS1, WIF1, MECOM, STOM, PDP1, RBM7, RBBP4, BCAT1, ISLR, ECI2, RFC2, CSPG5, GLUL, RAD23B, EXOC5, RAB20, CTTN,
PTBP3, TMOD3, FZD6, THYN1, GPD1L, CARMIL1, PDIA3, HS2ST1, ZNF200, METRN, PTGIS, KLF9, TMEM204, ZSCAN31, CST3, BGN, EPPK1, SLC5A6, HAUS4, GRAMD2B, MSMO1, ADD3, GCH1, CPVL, HNRNPL,
IL6ST, TPGS2, GPA33, PRKRA, LSM2, RHOB, TAGLN2, LAPTM5, NUP37, COMMD10, NSMF, HIP1, MTMR11, SPON1, PDE2A, FOXG1, EXOSC4, DMAC2L, CX3CL1, NPM3, TTC33, PPP2R5C, ASF1B, NLGN4X, RHOA,
FPGS, LIPT1, ALDH1A2, ZNF423, CRK, NR2F1, OXSM, DCK, FTO, LAMP5, CDC42EP4, AKAP8, SKIC8, SRP72, CD302, IER3IP1, PTPN2, ALPL, CBFB, SLC39A4, PRR5L, AMFR, SLC26A2, KCNN4, TMEM50B,
F13A1, TMEM47, LTA4H, PBK, GTPBP8, RAB23, PRKAG1, TAB2, SUCLG2, CDC42, BIRC5, RNASE6, HOMER1, DPY19L4, PEX2, KLF7, ERAP1, RCN2, BSPRY, RAPGEF5, TIMM9, AKR7A2, TMEM38B, COL8A1, GINS2,
KYAT3, FAM114A2, AQP4, PUF60, POLE2, ADORA2B, ICAM3, CHN1, IL15, SELE, SLA, IFRD2, GLB1, LGALS13, PRKAG2, HSPD1, HNRNPA0, LYRM1, EML4, HOXC6, USP14, B3GNT2, NSL1, APOLD1, COQ2

Gene set: CTHRC1
collagen triple helix repeat containing 1. This locus encodes a protein that may play a role in the cellular response to arterial injury through involvement in vascular remodeling. Mutations at this locus have been associated with Barrett esophagus and esophageal adenocarcinoma. Alternatively spliced transcript variants have been described. [provided by RefSeq, Jan 2012] (NCBI Entrez Gene Database, 115908)
Link: https://ncbi.nlm.nih.gov/gene/115908
